TFAP2C KD MOUSE GSE10175 CREEDSID GENE 1498
Mus musculus, Enrichr library TF Perturbations Followed by Expression

Study: GSE10175
Set type: genes differentially expressed after knockdown, knockout, mutation or overexpression of the named gene
Resource: http://www.ncbi.nlm.nih.gov/geo/

Up-regulated or higher (180):
Acta2, Actg1, Actg2, Adipoq, Ahsp, Alad, Aldh1a2, Alox12b, Anxa1, Anxa2, Anxa3, Anxa8, Aqp8, Atp1b1, Atp5pf, Atp6ap1, Atp6ap2, Atp6v1g1, B2m, Bambi, Bex1, Bnip3, C1qbp, C3, Calm2,
Cdc50b, Cdh1, Cdkn3, Cmpk1, Cnfn, Cnn1, Cnn3, Cox5b, Cox6a1, Crabp1, Crabp2, Ctsb, Cuzd1, Cyc1, Ddx3y, Degs1, Dgat2, Dmkn, Efemp1, Egln3, Eif3k, Elmod1, Elovl1, Emb, Errfi1,
Evpl, F3, Fau, Fdps, Fetub, Fgfbp1, Fos, Gapdh, Gng12, Gng4, Gpx3, Gsta4, Gsto1, Guca2b, H2bc13, H2bc4, Hacl2, Hadh, Havcr1, Hebp1, Hopx, Hsd11b1, Hsd11b2, Hspb1, Htra1,
Ier3, Ifi30, Igfbp2, Kif21a, Klk1, Krt1, Krt10, Krt15, Krt18, Krt19, Krt4, Krt6a, Krt77, Krt8, Krtdap, Lad1, Lce3c, Lgalsl, Mal, Mboat2, Mcfd2, Mdh2, Mid1ip1, Mknk2, Mpzl2,
MT2A, Myl9, Napsa, Ndufa13, Nfkbia, Niban2, Nop10, Odc1, Orm1, Pcbp1, Pfn1, Pigq, Pls3, Pnp, Ppl, Ppp1r3b, Prap1, Psapl1, Psca, Ptma, Ptn, Rab9, Rbbp7, Rgcc, Rnf149,
Rnf39, Rpl10, Rpl12, Rpl23, Rpl23a, Rpl26, Rpl27a, Rpl3, Rpl37a, Rpl8, Rpl9, Rps11, Rps17, Rps18, Rps2, Rps26, Rps28, Rps29, Rpsa, S100a11, S100a6, Sar1b, Scel, Sdc4, SDR16C6P,
Sfrp4, Sftpd, Sgk1, Sgms2, Spp1, Slc2a1, Slc2a3, Smagp, Acat2, Spint2, Sprr3, Sqle, Srgn, SULT1D1P, Tacstd2, Tagln, Tfpi2, Tgfb2, Tgm2, Tlcd3a, Tma7, Tmem41a, Tmsb4x, Tnni1, Tpm2,
Trim2, Uba52, Uqcrc2, Vdac1, Vgll3

Down-regulated or lower (321):
Loricrin, Acta1, Actb, Actr3, ADH1A, Agpat5, Agtr2, Akap12, Alas2, Anxa5, Anxa9, Aqp1, Arf4, Arhgap24, Aspn, Asprv1, Atp13a4, Atp1b4, Atp5f1d, Atp5f1e, Atp5mc3, Atp5mf, Atp5pb, Atp6v1c2, Bgn,
Blmh, Bmp2, Bpifc, Btc, Btf3, C1qtnf3, Cacybp, Calm1, Calml3, Capza1, Casp14, Cav1, Cbfb, Ccnd1, Cct2, Cct5, Cd24a, Cdc42, Cdh11, Cdsn, Chsy1, Ckm, Cltc, Cma1, Cnbp,
Cnih1, Cnot6, Col1a1, Col1a2, Col3a1, Col5a1, Col5a2, Col6a2, Col6a3, Copb2, Copz1, Cox6c, Cpa3, Crct1, Cst3, Cst6, Cthrc1, Ctnnb1, Ctnnbip1, Cwc22, Cyb5r4, Cysrt1, Dapl1, Ddx3x, Dek,
Dpt, Ecm1, Edf1, Eef1b2, Eef1g, Egfl6, Eif3i, Eif5, Eln, Elob, Emp3, Eno3, Erh, Ero1a, Exosc7, Ezh2, Fabp5, Fam25a, Fgd5, Flg, Fkbp9, Fstl1, Gas5, Gdi2, Ggct,
Gja1, Gjb2, Glrx, Gltp, Gnb1, Gpc3, Gpx1, Gpx4, Gramd1c, Gstp1, H19, H1f0, H3f3a, H3f3b, Hal, Hdc, Hmgb1, Hmox1, Hmox2, Hnrnpa0, Hnrnpa3, Hnrnpab, Hnrnpf, Hnrnpk, Hrnr,
Hsp90b1, Hspa8, Hspd1, Idh1, Ifrd1, Il18, Il36b, Il36g, Il36rn, Itgb1bp2, Itih5, Itm2a, Itprid2, Ivl, Jpt1, Klk5, Klk7, Klk8, Kpna2, Kprp, Krt13, Krt14, Krt23, Krt5, Krt79,
Lce1b, Lce1c, Lce1d, Lgals1, Lgals3, Lgals7, Lsm4, Lum, Lxn, Ly6d, Lypd3, Maged1, Magoh, Marcks, Mcm4, Mfap5, Mki67, Mlf2, Mrc1, Mrps18c, Mtm1, Myh8, Myl1, Mylpf, Ndufa1,
Ndufa2, Ndufb10, Ndufc1, Ndufs5, Ndufs6, Nedd4, Nlrp10, Nme1, Npl, Npm1, Nrdc, Nsun2, Nt5c3, Oat, Oaz1, Olfml3, Oser1, Park7, Pbdc1, Pcbp2, Pcna, Pcolce, Peg3, Penk, Pf4,
Pfdn6, Phf5a, Phgdh, Pkp1, Pla2g2f, Pof1b, Polr2l, Postn, Ppa1, Ppia, Ppib, Ppic, Ppp1ca, Prdx5, Prim1, Prmt1, Prpf8, Prxl2b, Psat1, Psma2, Psmb4, Psmb7, Psmc4, Psmc5, Psmd12,
Psmd14, Psmd6, Ptch1, Ptges3, Ptgr1, Pmp22, Rab5a, Rad21, Ranbp1, Rbmxl1, Dsc1, Rcn3, Rnf11, Rpl11, Rpl13a, Rpl19, Rpl22, Rpl27, Rpl28, Rpl34, Rpl35a, Rpl36al, Rpl36a, Rpl41, Rpl7, Rplp1,
Rpn1, Rps10, Rps23, Rps25, Rps27a, Rps9, S100a16, Sdcbp2, Sdr16c5, Tdh, Sec13, Sec61g, Selenok, Serf2, Serpina12, Serpinb12, Serpinb2, Serpinb5, Serpinf1, Serpinh1, Set, Sfrp2, Skp1, Slc39a2, Snrpe,
Sprr1a, Sprr1b, Srsf3, Ssna1, Ssrp1, Stmn1, Swi5, Tceal7, Tceal9, Tex264, Thy1, Timm23, Tmcc3, Tmco1, Tmem123, Tmem131, Tmem256, Tmem45a, Tmsb10, Tnnc2, Tnnt3, Tpm4, Tpsb2, Trim29, Trps1,
Tuba1a, Tuba4a, Tubb2a, U2af1, Ubc, Ube2d3, Ube2e3, Ubl3, Uqcr11, Uqcrh, URAHP, Usp39, Vim, Wfdc5, Wif1, Xist, Ywhae, Ywhah, Ywhaq, Zfand6
